# SA-89705

Organism: Homo sapiens
Source: Enrichr library LINCS L1000 Chem Pert Consensus Sigs
Set type: genes differentially expressed after treatment with a drug or compound
Resource: https://maayanlab.cloud/sigcom-lincs/#/Download

Up-regulated or higher (247):
DHDDS, STK26, ENPP2, IFIT1, VSIG4, CHN1, TSKU, HOPX, SRPX2, CUEDC1, BCAT1, ALOX5AP, NCK2, TRAF3IP2, EMX2, GLUL, TNFAIP6, KDSR, PLIN1, BPGM, LTF, ANO1, LMO4, FUT9, PAX6,
IFI16, NFKB1, CHI3L1, GABARAPL1, PPP1R1A, CSRP1, PLEKHB1, IL32, RAD23B, PYGM, FXYD5, SALL2, MT1HL1, IL6R, SLC6A8, CSNK1E, RAD23A, ACKR3, OXTR, FEZ1, PENK, KRT17, VPS72, G0S2, KRT7,
MT1E, GRAMD2B, SLC2A1, MLLT3, KCNJ16, CHRDL1, CAV1, RAC2, PFN2, SCGB2A2, TRPS1, PTN, ARMCX6, IFITM1, NRIP3, CD163, SERPINH1, SLN, CKAP4, MT2A, FADS3, CKB, FCGRT, GSDME, CTSG,
RPL10, MYBPC1, KDM3A, ADAMTS5, BAD, TAGLN2, METTL22, ZNF395, PTHLH, CIAO3, IL17RB, FGFR1, VWA5A, TFPI, PTGES, MMP10, MXRA5, CX3CL1, RCN1, PLEKHF1, SPARCL1, CD14, KLHDC3, RBMS1, KIT,
PARP2, CX3CR1, VTCN1, MXRA7, SELENOP, FNDC3B, PIK3CD, FXYD1, RNF167, BCL6, PFKFB3, PADI2, TNIK, SCRG1, MLC1, FHL1, MSX1, SLCO2B1, RECQL, ERGIC3, BMP2, TICAM1, LAMC2, CPM, TNFRSF1A,
CSTA, TNFRSF10B, UCHL1, TPSB2, CFD, S100A8, B4GALT5, CHEK1, PTX3, LAMB3, IFI44L, TNC, METRN, PLTP, EFEMP2, CAMK2N1, ERGIC2, GRB7, MT1F, THBS4, SMAD3, DDIT3, MT1H, AK4, CA12,
SLC2A5, NINJ1, CXCL10, ICAM1, SETBP1, MOXD1, NRN1, KCNMB1, AHCYL1, GNAS, AKR1C3, MET, GFAP, HUWE1, NXT2, MXI1, PLOD2, BOLA1, HSPB7, CRYAB, LTBP3, EFHD1, GPRC5B, TPBG, RAB13,
RFC2, PIK3CA, PIP, USP11, DIO2, LDHB, HLA-C, PDE4DIP, CIDEC, FAM110B, RORA, PYROXD1, HLA-A, GPM6B, MMP7, ERBB4, MAOB, CAPZB, TPSAB1, EMP3, SSPN, BAALC, IFITM2, NTRK2, LEP,
ISG15, FABP7, SEC14L2, COMT, IL6, SEMA4C, KPNA6, PDE8B, NDRG2, CDC20, KRT14, NKX2-2, ENO2, TGFBR3, HOXA11, TIMP4, SYNM, IFI27, SMAD1, BRD4, HLA-B, IFITM3, PXDN, MLF2, FOXG1,
BSG, SERPINB2, SLC1A3, MYOM2, BST2, ARHGAP32, STC2, KLHL21, WFDC2, GSTM3, IGFBP6, BHLHE41, MKNK1, F13A1, TCFL5, PLPP3, APOD, ASPH, ITM2A, TFPI2, PIK3R1, NCF2

Down-regulated or lower (245):
CYTIP, PDZK1IP1, POU2AF1, FILIP1L, INHBA, AGTR1, ID3, FLRT3, CCN2, DEGS1, MANSC1, SMPDL3A, TUBB2A, BPIFA1, P2RX5, THBS1, HOXC6, CTSH, CRP, FGA, SERPINA1, SGK1, AGPAT5, OLFM4, APOB,
C7, CYP39A1, FBP1, GULP1, TPPP3, ATP2A3, CWH43, KLK10, ARG1, MAP7, PRKAR2B, MUC5B, APOH, ABHD10, TM4SF1, PYCARD, ISL1, HP, GCH1, VTN, TCF21, KLK2, CD55, EIF1AY, MRPS16,
SPINT2, CDH17, TACSTD2, HEPH, ITGA4, ITIH2, ALDH2, PRPH, ACAT1, UBE2N, KLK12, UBAP2, FKBP1B, FAM162A, LXN, COL10A1, CDC25B, FGF13, CAST, AKR1B10, RHOB, EPCAM, ACSM3, GALC, CYP2A6,
KLK11, BCAS1, DYNLL1, NUTF2, SORD, GDF15, PTP4A1, TFF1, FGG, TMC5, DNAJC15, SPINK1, AMBP, SPTSSA, VNN1, ARHGAP6, GPX2, SLC1A1, CD1E, AOX1, ETS2, CCP110, ALDOB, APOA1, MFSD1,
FABP5, GPRC5A, STX3, ATP8A1, C4BPB, CHGB, TNFRSF21, SLC44A4, RGS4, ZNF586, SLC12A2, NPIPB3, PLA2G2A, NEFH, NEK2, F2RL1, HSPA1A, NNMT, CCNB1, ST6GAL1, EAF2, PLA2G7, CYP4B1, FGB, CLIC1,
SCD, SUCLG2, LCK, QPCT, ABCC5, OSBPL3, A1CF, VIL1, PLG, TSPAN8, COLEC11, DHCR24, CASP2, HSD17B6, DDX10, PAH, NEBL, SERPINB9, CEACAM6, CD38, CDH1, HLA-DQA1, F5, SGPP1, EPHA3,
PTPRN2, APOC3, FN1, OPN3, ABCC4, MAGEA3, MAN2B1, KLK6, TDO2, FGL1, POLR1D, CEACAM1, RAMP3, FABP1, TMEM123, MARCKS, STAR, MAP3K5, LEF1, ADM, PCP4, ID1, CST1, PID1, RPS4Y1,
CKS2, APOA2, CLIC5, EIF5A, LRRC37A3, ACOT7, MYH10, LUM, AEBP1, TFF3, MMP11, AMD1, AOC1, CSGALNACT1, HSPH1, C5, DPYSL3, IARS2, TMPRSS2, HS3ST3A1, MSMB, RAB3B, DMAC2L, LGALS2, SLC17A3,
CALML4, ZNF652, AQP3, NTS, CALD1, TOX3, SLAMF7, NDN, LCN2, PIK3CB, AHSG, RECK, CEACAM5, PLK2, MUC13, KLK3, PAK2, TPD52, PTGER2, PTEN, CYFIP2, SLC27A2, DNAJC12, EPB41L4B, NID2,
AZGP1, CPS1, SAT1, S100P, ADGRG6, FGL2, ABLIM1, SLC6A14, TMEM131L, HMGCS2, PLCL1, GREM1, GSTA1, ST6GALNAC5, ANXA3, KRT20, LGALS4, CALCA, SERINC5, GPA33
